CPC020 A549 6H-amcinonide-10.0
Homo sapiens, Enrichr library LINCS L1000 Chem Pert

Set type: genes differentially expressed after treatment with a drug or compound
Resource: https://clue.io/

Up-regulated or higher (77):
TG, BUB1, NPY, ACOX1, C11orf71, IDH2, RETSAT, GNG5, ZWINT, ABI2, CCNB2, PPIL2, CRELD2, APOBEC3B, ADAP1, LMF2, GLRX3, ARFIP1, PDE6G, NOP14-AS1, ZWILCH, DTNA, GAPDH, CCDC59, IL22RA1,
TRIM13, RBKS, APOBEC3A, CNPY2, PTPRJ, EHD2, PTMA, LGI1, NET1, INHBE, CCDC144A, NRG1, ARID5B, ADH5, ANGPT2, ATP5PF, TCF3, HTR5A, CSF2RA, YRDC, HS3ST3A1, AURKA, EPS15, COPS8, SLC25A4,
ESR1, ATP2B1, FBLN2, ARID4B, INPP5B, PHC1, IGFALS, CYP1A2, CTSE, RTF2, SMYD3, BTBD2, IGF1R, GYPA, SLC5A6, PLS1, ZNF451, TMEM74B, HAVCR1, ADRA2A, PRCP, KBTBD2, FRMPD1, ALDH9A1, LAP3,
HAB1, TIPARP

Down-regulated or lower (65):
ABCA6, AGXT, ALDH18A1, ALX3, ANK1, ANO1, ANO2, AP3S2, APEH, APOC4, AQP1, ARHGAP35, ASCC3, ASGR2, ASIC3, ASS1, ATXN7L1, AVL9, BHLHE40, BRCA2, C6orf62, CARMIL1, CD7, CDHR1, CDKN2D,
CLDN7, CNOT4, COL6A2, CTTN, CYP2A7, DAP, ELAVL1, FAM234B, FANCI, FAT1, FBLN5, FDFT1, FHL1, FNDC11, FRMPD4, GATA3, GCAT, GNL3L, HGF, IKBKE, JAG1, LYRM1, MAP3K3, MIS18A, NPR2,
PLXDC1, PLXNA1, PPP1R14B, PPP2R5D, RAC2, RFPL2, RPL18, SH3BP5, SIKE1, SLC3A2, STAT1, TBC1D31, TCF21, TOR1A, TSPAN4
